CPC004 HA1E 6H-domperidone-10.0
Homo sapiens, Enrichr library LINCS L1000 Chem Pert

Set type: genes differentially expressed after treatment with a drug or compound
Resource: https://clue.io/

Up-regulated or higher (42):
- ABCA5 (ATP binding cassette subfamily A member 5)
- ABCB6 (ATP binding cassette subfamily B member 6 (LAN blood group))
- ABCC3 (ATP binding cassette subfamily C member 3)
- ACKR4 (atypical chemokine receptor 4)
- ACTL8 (actin like 8)
- AKR1C1 (aldo-keto reductase family 1 member C1)
- ANKRA2 (ankyrin repeat family A member 2)
- ARHGAP25 (Rho GTPase activating protein 25)
- ARHGAP35 (Rho GTPase activating protein 35)
- ATG12 (autophagy related 12)
- BABAM2 (BRISC and BRCA1 A complex member 2)
- CACNB2 (calcium voltage-gated channel auxiliary subunit beta 2)
- CACNG4 (calcium voltage-gated channel auxiliary subunit gamma 4)
- CAPRIN1 (cell cycle associated protein 1)
- CCNH (cyclin H)
- CD164 (CD164 molecule)
- CETN1 (centrin 1)
- CHRD (chordin)
- CIB2 (calcium and integrin binding family member 2)
- CMC2 (C-X9-C motif containing 2)
- COPZ2 (coat protein complex I subunit zeta 2)
- DEPDC1 (DEP domain containing 1)
- DPF2 (double PHD fingers 2)
- DPM2 (dolichyl-phosphate mannosyltransferase subunit 2, regulatory)
- EPAS1 (endothelial PAS domain protein 1)
- ETHE1 (ETHE1 persulfide dioxygenase)
- GAR1 (GAR1 ribonucleoprotein)
- GNL3L (G protein nucleolar 3 like)
- GUCY1B1 (guanylate cyclase 1 soluble subunit beta 1)
- HDLBP (high density lipoprotein binding protein)
- HEMK1 (HemK methyltransferase 1, mitochondrial release factors N(5)-glutamine)
- HSD17B12 (hydroxysteroid 17-beta dehydrogenase 12)
- HSPH1 (heat shock protein family H (Hsp110) member 1)
- JPT2 (Jupiter microtubule associated homolog 2)
- MELK (maternal embryonic leucine zipper kinase)
- NOLC1 (nucleolar and coiled-body phosphoprotein 1)
- NOTCH1 (notch receptor 1)
- PDE4DIP (phosphodiesterase 4D interacting protein)
- POLB (DNA polymerase beta)
- RETREG2 (reticulophagy regulator family member 2)
- RMC1 (regulator of MON1-CCZ1)
- ZNF821 (zinc finger protein 821)

Down-regulated or lower (38):
ABCC6 ABHD2 ACAA2 ADRA1A ANK2 APMAP BCKDHB CAD CALHM2 CALM1 CDC14B CHAC1 CHEK1 COPZ1 CTSE CXCR4 DECR2 DICER1 DKFZP434A062 DNAJB4 DNMT1 DR1 FAM76A FBXO9 GABRR2
HIP1R HSPA13 IL16 KATNA1 KCND3 MTCL1 NPHP4 PGAM1 PRKCI SNHG20 SOX11 TRAM2 XBP1
